Organism: Homo sapiens
Source: Enrichr library LINCS L1000 Chem Pert
Set type: genes differentially expressed after treatment with a drug or compound
Resource: https://clue.io/

Up-regulated or higher (4):
CITED2, GPNMB, HAPLN1, MMP12

Down-regulated or lower (6):
FGG, SPINK1, F5, FGB, IGLV3-19, HPGD

Gene set: LJP009 A549 24H-XMD-892-3.33
